CPC019 VCAP 24H-BRD-K78930611-10.0
Homo sapiens, Enrichr library LINCS L1000 Chem Pert

Set type: genes differentially expressed after treatment with a drug or compound
Resource: https://clue.io/

Up-regulated or higher (45):
- APOE (apolipoprotein E)
- FAM163A (family with sequence similarity 163 member A)
- CILP (cartilage intermediate layer protein)
- PSME2 (proteasome activator subunit 2)
- HLA-DRA (major histocompatibility complex, class II, DR alpha)
- TCP11L1 (t-complex 11 like 1)
- GNAQ (G protein subunit alpha q)
- SLC22A1 (solute carrier family 22 member 1)
- RAB31 (RAB31, member RAS oncogene family)
- RETREG2 (reticulophagy regulator family member 2)
- AGPAT3 (1-acylglycerol-3-phosphate O-acyltransferase 3)
- PLXDC1 (plexin domain containing 1)
- IZUMO4 (IZUMO family member 4)
- CREB3L1 (cAMP responsive element binding protein 3 like 1)
- H2AC8 (H2A clustered histone 8)
- LYRM1 (LYR motif containing 1)
- RFPL2 (ret finger protein like 2)
- RFX1 (regulatory factor X1)
- HTT (huntingtin)
- BABAM2 (BRISC and BRCA1 A complex member 2)
- CASP10 (caspase 10)
- SIKE1 (suppressor of IKBKE 1)
- KCNK1 (potassium two pore domain channel subfamily K member 1)
- APPBP2 (amyloid beta precursor protein binding protein 2)
- ELF5 (E74 like ETS transcription factor 5)
- OXCT1 (3-oxoacid CoA-transferase 1)
- LAGE3 (L antigen family member 3)
- PSMB10 (proteasome 20S subunit beta 10)
- NR1H2 (nuclear receptor subfamily 1 group H member 2)
- PLXNA1 (plexin A1)
- TBC1D31 (TBC1 domain family member 31)
- GP9 (glycoprotein IX platelet)
- BFSP2 (beaded filament structural protein 2)
- LSR (lipolysis stimulated lipoprotein receptor)
- SLC3A2 (solute carrier family 3 member 2)
- NUCB2 (nucleobindin 2)
- SSTR3 (somatostatin receptor 3)
- TGFBR2 (transforming growth factor beta receptor 2)
- CDC14B (cell division cycle 14B)
- CACNA1I (calcium voltage-gated channel subunit alpha1 I)
- CIAO3 (cytosolic iron-sulfur assembly component 3)
- ARHGAP35 (Rho GTPase activating protein 35)
- GADD45A (growth arrest and DNA damage inducible alpha)
- CERS4 (ceramide synthase 4)
- GNPDA1 (glucosamine-6-phosphate deaminase 1)

Down-regulated or lower (27):
- ADCY1 (adenylate cyclase 1)
- ADRA1A (adrenoceptor alpha 1A)
- BAZ2A (bromodomain adjacent to zinc finger domain 2A)
- CAPG (capping actin protein, gelsolin like)
- CBFA2T2 (CBFA2/RUNX1 partner transcriptional co-repressor 2)
- CCNF (cyclin F)
- CDC40 (cell division cycle 40)
- CDC42EP1 (CDC42 effector protein 1)
- CLASP2 (cytoplasmic linker associated protein 2)
- CR2 (complement C3d receptor 2)
- ENDOU (endonuclease, poly(U) specific)
- EP400 (E1A binding protein p400)
- FKBP4 (FKBP prolyl isomerase 4)
- HLA-DRA (major histocompatibility complex, class II, DR alpha)
- IL16 (interleukin 16)
- ITGA5 (integrin subunit alpha 5)
- ITGA6 (integrin subunit alpha 6)
- ITSN1 (intersectin 1)
- KCNA2 (potassium voltage-gated channel subfamily A member 2)
- NAXD (NAD(P)HX dehydratase)
- NRXN2 (neurexin 2)
- NRXN3 (neurexin 3)
- OLFML2B (olfactomedin like 2B)
- SMNDC1 (survival motor neuron domain containing 1)
- TARBP1 (tRNA guanosine 2 -O-methyltransferase TARBP1)
- VPS72 (vacuolar protein sorting 72 homolog)
- ZNF10 (zinc finger protein 10)
